CPC006 SW948 6H-pnu 74654-80.0
Homo sapiens, Enrichr library LINCS L1000 Chem Pert

Set type: genes differentially expressed after treatment with a drug or compound
Resource: https://clue.io/

Up-regulated or higher (55):
DOCK6, TALDO1, DDX19A, DUSP6, ADH5, CLN8, CCND2, TCERG1, NPBWR2, CBLL1, HDAC6, ALDH1A3, FBLN2, ADA, CHCHD7, TACC2, PSG3, PLCE1, ARHGAP22, CCND1, CCL25, ITGB1BP1, SNCA, ATXN2L, PNP,
EDA, ASRGL1, APEH, ARPC2, C2, ARHGAP19, DDR1, GYS1, DNAJB4, ASS1, HNRNPH2, JUN, CDO1, ALG12, SCYL3, HEMK1, NRXN2, ISG20L2, EPS8L1, GOLGA2, PMP22, C2CD5, EXT1, UBR7, GCAT,
ST8SIA3, STUM, APOE, CD4, HTR3A

Down-regulated or lower (38):
- ABHD2 (abhydrolase domain containing 2, acylglycerol lipase)
- ACO2 (aconitase 2)
- ADCK2 (aarF domain containing kinase 2)
- AGA (aspartylglucosaminidase)
- AGPAT1 (1-acylglycerol-3-phosphate O-acyltransferase 1)
- AKT1 (AKT serine/threonine kinase 1)
- ATP2A3 (ATPase sarcoplasmic/endoplasmic reticulum Ca2+ transporting 3)
- ATP6V0E1 (ATPase H+ transporting V0 subunit e1)
- BRD4 (bromodomain containing 4)
- C6orf62 (chromosome 6 open reading frame 62)
- CADM4 (cell adhesion molecule 4)
- CALU (calumenin)
- CBFA2T2 (CBFA2/RUNX1 partner transcriptional co-repressor 2)
- CCND3 (cyclin D3)
- CHD7 (chromodomain helicase DNA binding protein 7)
- CLCN7 (Cl-/H+ antiporter 7)
- DDX5 (DEAD-box helicase 5)
- DLGAP4 (DLG associated protein 4)
- DNAJC1 (DnaJ heat shock protein family (Hsp40) member C1)
- DSG2 (desmoglein 2)
- ERBB3 (erb-b2 receptor tyrosine kinase 3)
- GNA11 (G protein subunit alpha 11)
- GP2 (glycoprotein 2)
- HMOX1 (heme oxygenase 1)
- IL1R1 (interleukin 1 receptor type 1)
- ITGB4 (integrin subunit beta 4)
- KIR3DL1 (killer cell immunoglobulin like receptor, three Ig domains and long cytoplasmic tail 1)
- KLK8 (kallikrein related peptidase 8)
- MPP3 (MAGUK p55 scaffold protein 3)
- NOTCH1 (notch receptor 1)
- NOX4 (NADPH oxidase 4)
- NPR2 (natriuretic peptide receptor 2)
- OR7C1 (olfactory receptor family 7 subfamily C member 1)
- PLP2 (proteolipid protein 2)
- PPWD1 (peptidylprolyl isomerase domain and WD repeat containing 1)
- XBP1 (X-box binding protein 1)
- ZNF10 (zinc finger protein 10)
- ZNF821 (zinc finger protein 821)
